Organism: Homo sapiens
Source: Enrichr library Proteomics Drug Atlas 2023
Set type: proteins whose abundance changes after treatment with a compound
Resource: https://www.nature.com/articles/s41587-022-01539-0

Up-regulated or higher (144):
- F3 (coagulation factor III, tissue factor)
- GFPT1 (glutamine--fructose-6-phosphate transaminase 1)
- PLEKHG1 (pleckstrin homology and RhoGEF domain containing G1)
- ARHGEF2 (Rho/Rac guanine nucleotide exchange factor 2)
- FN1 (fibronectin 1)
- CDPF1 (cysteine rich DPF motif domain containing 1)
- CR2 (complement C3d receptor 2)
- PLAU (plasminogen activator, urokinase)
- EPHA2 (EPH receptor A2)
- FUT1 (fucosyltransferase 1 (H blood group))
- IFRD1 (interferon related developmental regulator 1)
- ADCY6 (adenylate cyclase 6)
- TBC1D14 (TBC1 domain family member 14)
- COQ2 (coenzyme Q2, polyprenyltransferase)
- ZNF280B (zinc finger protein 280B)
- GSTO2 (glutathione S-transferase omega 2)
- RNF167 (ring finger protein 167)
- SLC7A1 (solute carrier family 7 member 1)
- MOCOS (molybdenum cofactor sulfurase)
- PLPP3 (phospholipid phosphatase 3)
- GCLC (glutamate-cysteine ligase catalytic subunit)
- FAM110C (family with sequence similarity 110 member C)
- TMEM68 (transmembrane protein 68)
- RNF170 (ring finger protein 170)
- CLGN (calmegin)
- FOSL1 (FOS like 1, AP-1 transcription factor subunit)
- ZNF555 (zinc finger protein 555)
- KMT2B (lysine methyltransferase 2B)
- GDF15 (growth differentiation factor 15)
- TNNI3 (troponin I3, cardiac type)
- UPP1 (uridine phosphorylase 1)
- MICAL2 (microtubule associated monooxygenase, calponin and LIM domain containing 2)
- SEMA3B (semaphorin 3B)
- DTNB (dystrobrevin beta)
- STC2 (stanniocalcin 2)
- PCTP (phosphatidylcholine transfer protein)
- SLC43A2 (solute carrier family 43 member 2)
- MIGA2 (mitoguardin 2)
- SUPT3H (SPT3 homolog, SAGA and STAGA complex component)
- FLNB (filamin B)
- LAMB3 (laminin subunit beta 3)
- ARHGAP44 (Rho GTPase activating protein 44)
- USP53 (ubiquitin specific peptidase 53)
- RIOK3 (RIO kinase 3)
- ELOVL6 (ELOVL fatty acid elongase 6)
- DNAL4 (dynein axonemal light chain 4)
- SLC38A1 (solute carrier family 38 member 1)
- RNPEPL1 (arginyl aminopeptidase like 1)
- GTPBP2 (GTP binding protein 2)
- ALAS1 (5'-aminolevulinate synthase 1)
- SESN2 (sestrin 2)
- HSPA13 (heat shock protein family A (Hsp70) member 13)
- MAP1B (microtubule associated protein 1B)
- ADIRF (adipogenesis regulatory factor)
- ONECUT2 (one cut homeobox 2)
- RWDD2B (RWD domain containing 2B)
- PRNP (prion protein (Kanno blood group))
- SLC35F6 (solute carrier family 35 member F6)
- XBP1 (X-box binding protein 1)
- POTEE (POTE ankyrin domain family member E)
- DMTF1 (cyclin D binding myb like transcription factor 1)
- BCAR3 (BCAR3 adaptor protein, NSP family member)
- PAQR7 (progestin and adipoQ receptor family member 7)
- SPRY4 (sprouty RTK signaling antagonist 4)
- SLC7A5 (solute carrier family 7 member 5)
- ABCC3 (ATP binding cassette subfamily C member 3)
- CD55 (CD55 molecule (Cromer blood group))
- F5 (coagulation factor V)
- CEP85 (centrosomal protein 85)
- NDUFA11 (NADH:ubiquinone oxidoreductase subunit A11)
- APOE (apolipoprotein E)
- PCK2 (phosphoenolpyruvate carboxykinase 2, mitochondrial)
- ZNF175 (zinc finger protein 175)
- NR1D2 (nuclear receptor subfamily 1 group D member 2)
- PRG4 (proteoglycan 4)
- SLC7A11 (solute carrier family 7 member 11)
- SLFN5 (schlafen family member 5)
- JDP2 (Jun dimerization protein 2)
- NPHP3 (nephrocystin 3)
- DUSP4 (dual specificity phosphatase 4)
- SLC6A8 (solute carrier family 6 member 8)
- THSD4 (thrombospondin type 1 domain containing 4)
- SERPINE1 (serpin family E member 1)
- ITPKB (inositol-trisphosphate 3-kinase B)
- EREG (epiregulin)
- GANC (glucosidase alpha, neutral C)
- JUN (Jun proto-oncogene, AP-1 transcription factor subunit)
- H1-0 (H1.0 linker histone)
- LAMC2 (laminin subunit gamma 2)
- MARCKS (myristoylated alanine rich protein kinase C substrate)
- SLC1A4 (solute carrier family 1 member 4)
- ATF3 (activating transcription factor 3)
- IBTK (inhibitor of Bruton tyrosine kinase)
- ZFP36L1 (ZFP36 like 1 zinc finger CCCH-type)
- KDELR2 (KDEL endoplasmic reticulum protein retention receptor 2)
- PPP1R15A (protein phosphatase 1 regulatory subunit 15A)
- ERRFI1 (ERBB receptor feedback inhibitor 1)
- RYK (receptor like tyrosine kinase)
- YPEL5 (yippee like 5)
- NIBAN1 (niban apoptosis regulator 1)
- CEBPB (CCAAT enhancer binding protein beta)
- TRIB3 (tribbles pseudokinase 3)
- PYGB (glycogen phosphorylase B)
- ANAPC11 (anaphase promoting complex subunit 11)
- COL14A1 (collagen type XIV alpha 1 chain)
- GOT1 (glutamic-oxaloacetic transaminase 1)
- NT5E (5'-nucleotidase ecto)
- AMOT (angiomotin)
- FAM107B (family with sequence similarity 107 member B)
- SPTA1 (spectrin alpha, erythrocytic 1)
- TMEM41B (transmembrane protein 41B)
- RBCK1 (RANBP2-type and C3HC4-type zinc finger containing 1)
- ZSWIM9 (zinc finger SWIM-type containing 9)
- GPT2 (glutamic--pyruvic transaminase 2)
- BCL2L12 (BCL2 like 12)
- PLAUR (plasminogen activator, urokinase receptor)
- GLRX2 (glutaredoxin 2)
- METTL25 (methyltransferase like 25)
- CELSR1 (cadherin EGF LAG seven-pass G-type receptor 1)
- AHNAK2 (AHNAK nucleoprotein 2)
- KIAA1191 (KIAA1191)
- GEMIN2 (gem nuclear organelle associated protein 2)
- ACVR2A (activin A receptor type 2A)
- SYNE3 (spectrin repeat containing nuclear envelope family member 3)
- SLC3A2 (solute carrier family 3 member 2)
- ANO1 (anoctamin 1)
- TRIM16 (tripartite motif containing 16)
- DUSP5 (dual specificity phosphatase 5)
- AREG (amphiregulin)
- MRAS (muscle RAS oncogene homolog)
- CCDC158 (coiled-coil domain containing 158)
- SLC38A2 (solute carrier family 38 member 2)
- ACOX3 (acyl-CoA oxidase 3, pristanoyl)
- TMTC2 (transmembrane O-mannosyltransferase targeting cadherins 2)
- IGSF8 (immunoglobulin superfamily member 8)
- HBA1 (hemoglobin subunit alpha 1)
- ESRP1 (epithelial splicing regulatory protein 1)
- SERPINB8 (serpin family B member 8)
- ZNF195 (zinc finger protein 195)
- PSPH (phosphoserine phosphatase)
- TNFRSF6B (TNF receptor superfamily member 6b)
- NRP1 (neuropilin 1)
- KLK6 (kallikrein related peptidase 6)
- SIPA1L2 (signal induced proliferation associated 1 like 2)

Down-regulated or lower (148):
IPMK, TBC1D22B, AGAP2, AURKA, LTBP1, SIDT2, FANCC, SLC1A3, RASSF2, FAM171A2, CDC34, HAUS1, ZRANB1, CYP1A1, HYKK, CYP24A1, TTK, AURKB, MAN1A1, PSMB10, ANKEF1, CLSPN, MASTL, ZNF296, LZTS1,
RPUSD1, KRIT1, LTO1, CCDC170, SLC2A13, ZNF428, TRAF5, STK17A, FBXW5, RAD51AP1, SHCBP1, FOXO1, TGFBR3, PEG10, GLUL, PTTG1, PRR11, TBX3, KPNA2, PARPBP, RBBP9, NES, TRIM62, KIF20A, SAMTOR,
AKT1S1, APEX2, SYTL2, ODC1, TTPA, FOXM1, NOVA1, TRAFD1, CENPM, MTF1, CDK6, PRAME, CKS2, BAIAP2, MEGF8, TK1, ZNF367, KCTD5, CCNB2, MNT, PSRC1, UBE2W, ESPL1, GMNN, UBL5,
COMMD6, CLNS1A, IL10RB, SCD5, TRIB1, ARID3A, C2CD4C, CCNB1, KANK3, DLD, EGFL7, UBE2C, WDR54, BUB1, PCLAF, MRFAP1, KNSTRN, FBXW8, PAIP2, MORF4L1, PRSS23, NADK, UBL3, MTFR2, NRIP1,
MGAT4B, MAP3K11, GTSE1, SEC14L1, PITX2, HOXA9, RNF145, S100A2, SCARA3, CCDC138, SCNN1A, COA5, GPRC5B, DOCK4, TNS1, TYMS, PRXL2C, CCN3, POLE4, TCHP, AXIN2, KCTD17, NDRG2, HPCAL4, NFAT5,
RAD54B, RNF6, TCF7, CEP55, KDM8, JCAD, PCSK9, PLK1, EHF, CCNI, LIME1, PCMTD1, CCNF, DTL, FAM111B, KLHL21, ZCCHC2, DLGAP5, ICOSLG, CACNB3, TOP2A, BMP4, BMPR1A

Gene list: MBX-2982
